Organism: Homo sapiens
Source: Harmonizome dataset LINCS L1000 CMAP Signatures of Differentially Expressed Genes for Small Molecules
Set type: small molecule perturbation
Association: gene-small molecule associations by differential expression of gene following small molecule perturbation
Measurement: gene expression by L1000 assay

Increased expression (44):
GUSB, MFAP2, NID1, EIF5A, UBE3B, EGF, HOXD1, CCND1, GABRP, CXCL12, XYLT1, FZD7, ACTA2, C2CD5, SHC1, B4GALT5, SCGB1A1, DKK1, GSTA1, LGALS3BP, HSD17B2, ID4, MTA1, AKT3, ADA2,
RPS6KA5, LMCD1, RGS4, MAMLD1, CA12, PTGIS, EGR3, WFDC2, EGR2, KRT19, AZGP1, TLE4, DEFB1, MIA, HOXA5, 1060P11.3, POSTN, SERPINA1, FBLN5

Decreased expression (45):
P4HA1, HIGD1A, CXCL8, HOPX, PSD3, LRIG1, MRPS16, PLOD2, ID3, CA9, HMOX1, PAICS, BNIP3, SLC2A1, SLC39A14, PGK1, INSIG2, KLF4, CHIC2, ZNF274, SLC4A4, DDIT4, S100A8, SOCS2, TIMM22,
PRDX4, ADI1, ADK, FERMT1, KCNK3, CSGALNACT1, SERINC5, PGM1, REXO2, FAM107A, H2AC6, UGP2, SORL1, MMP12, FAM162A, CBR1, PHGDH, CLIC3, NRN1, PNP

Gene set: BRD-A25736793_everolimus_HA1E_24_h_0.04_um
